Organism: Homo sapiens
Source: Enrichr library LINCS L1000 Chem Pert
Set type: genes differentially expressed after treatment with a drug or compound
Resource: https://clue.io/

Up-regulated or higher (36):
- ITIH3 (inter-alpha-trypsin inhibitor heavy chain 3)
- NTRK2 (neurotrophic receptor tyrosine kinase 2)
- DYRK3 (dual specificity tyrosine phosphorylation regulated kinase 3)
- CDC20 (cell division cycle 20)
- ORC1 (origin recognition complex subunit 1)
- CTNNAL1 (catenin alpha like 1)
- CRK (CRK proto-oncogene, adaptor protein)
- MSH6 (mutS homolog 6)
- CACNA1D (calcium voltage-gated channel subunit alpha1 D)
- DLGAP4 (DLG associated protein 4)
- HUNK (hormonally up-regulated Neu-associated kinase)
- DLGAP1 (DLG associated protein 1)
- CDK2 (cyclin dependent kinase 2)
- CLPX (caseinolytic mitochondrial matrix peptidase chaperone subunit X)
- COL1A1 (collagen type I alpha 1 chain)
- HTR5A (5-hydroxytryptamine receptor 5A)
- HUS1 (HUS1 checkpoint clamp component)
- PRKCI (protein kinase C iota)
- INTS9 (integrator complex subunit 9)
- ZNF83 (zinc finger protein 83)
- HAVCR1 (hepatitis A virus cellular receptor 1)
- CLTA (clathrin light chain A)
- WWC2 (WW and C2 domain containing 2)
- MAN2B1 (mannosidase alpha class 2B member 1)
- RPL39L (ribosomal protein L39 like)
- DTNA (dystrobrevin alpha)
- NR4A1 (nuclear receptor subfamily 4 group A member 1)
- PRKX (protein kinase cAMP-dependent X-linked catalytic subunit)
- DECR1 (2,4-dienoyl-CoA reductase 1)
- DTX2 (deltex E3 ubiquitin ligase 2)
- GMNN (geminin DNA replication inhibitor)
- CRISP3 (cysteine rich secretory protein 3)
- CBFA2T2 (CBFA2/RUNX1 partner transcriptional co-repressor 2)
- CIZ1 (CDKN1A interacting zinc finger protein 1)
- DNAJC9 (DnaJ heat shock protein family (Hsp40) member C9)
- DTL (denticleless E3 ubiquitin protein ligase adapter)

Down-regulated or lower (33):
ABHD2, ACO2, ADCK2, AKR1C1, ALDH4A1, AP3S2, APOC4, ARAP2, ARMC9, ASGR2, BLZF1, BRCA2, BTBD3, CCDC81, CDH2, CENPS, CEP135, CEP83, CIAO3, COL2A1, DLEC1, DRD1, DSP, ELK4, FBXL12,
GRWD1, IFNA2, MROH9, NALF2, OXCT1, PKLR, RREB1, TIMM17B

Gene list: CPC017 ASC 24H-gr 127935 hydrochloride-10.0
